Organism: Homo sapiens
Source: BioGRID ORCS
Library: GECKO v2 (CRISPRn, knockout, Cas9)
Format: Pool, positive and negative selection
Genes scored: 18862
Analysis: Mann-Whitney U test
Hit criterion: Score.2 (FDR) < 0.05
Study: Reddy A (2017), PMID 28985567

Hits (2259):
CRCP, STARD7, CD19, POLR2E, CTDP1, PMPCA, HSPA8, CIAO2B, TPI1, TXNL4A, PGP, CENPX, RBMX, PTMA, RBM39, RPL21, GOLGA6L4, PGAM1, PTPMT1, CENPM, RPS18, UBL5, MTOR, EIF3I, PSMB5,
POLR3K, RPL12, HARS1, NELFB, CD79B, EIF4G1, SRM, ATP6V0C, DUT, ZNF598, BARD1, CTU1, RPS10-NUDT3, IER3IP1, NARS2, NOB1, NPM1, BRF1, TIMM13, OGA, WDR74, BUD31, DPH6, UBE2J1, RNF4,
COQ2, RARS2, VPS54, CHMP7, HMGB1, SF3B4, POLR2I, DDX49, FDX2, KAT7, FAM157A, NMNAT1, SRSF1, DHX35, CHD7, SUPT6H, RPS28, LIPT1, TIMM22, ALDOA, SF1, CTU2, SLC25A26, GAPDH, NAA30,
PMM2, NIP7, ENO1, ST13, TUBG1, IARS2, MRPS21, NSUN2, SEM1, IDH3A, SOD2, GINS3, SDHD, RPS27, WASHC1, CHMP3, RPL24, SNRNP70, SNRPC, EEF1A1, GTPBP4, RHOH, HNRNPC, RPL6, ECD,
CDC45, PSMB3, LARS2, RFC5, DHX15, POM121C, EED, COQ7, RPA2, RPL37A, FANCE, TRNAU1AP, PSMD13, PSMD7, TIMM29, RPL18A, THOC3, PAK1IP1, XRCC6, GMPPB, YKT6, CLPB, PGRMC2, RRAGA, LINC03124,
CIAO1, PRPF39, IMP4, MUC20, RPL39, SLC7A6OS, CAPZB, RCC1, WDR59, WEE1, NHP2, VPS25, MRPL3, VDAC2, SARS1, PSMC5, ANAPC2, DUX4L8, WDR75, LRR1, IMPDH2, GTF3C4, MSI2, SNRNP200, ELP5,
SMARCB1, MTRNR2L1, PPP1CB, MCM5, SCO2, BTF3, TRMT112, NRF1, ZBTB17, POLR2L, KPNB1, THAP11, HMBS, RAC2, RBM8A, DHODH, SRP9, COX8A, ACTB, NDUFB10, TONSL, SART3, MRPS2, ELP6, ACTR2,
NDUFAF5, ZC3H3, UQCRC2, PPP4R2, POLR3B, MRPL18, LOC7795, ATP6V0D1, NDUFAF8, DNM1L, MAD2L1, FXN, RIOK1, SMC6, SUPV3L1, NDUFB8, SEC61A1, TAF6L, KIF2A, SNRPF, EXOSC2, LONP1, MED8, TKT, WDR33,
ARFRP1, HNRNPH1, EIF4A3, SAFB, METTL1, COG4, DDX17, SMC2, HCFC1, HK2, SNRPD1, EIF2B4, TOMM22, YBX1, SLC16A1, LSM2, CHEK1, RACK1, ZBTB7A, RPP38, NSMCE1, PSMD12, PTPA, DDX23, PRPF19,
PSMC4, MYC, COG3, PCNA, UPF1, WDR1, BUB1B, FARSA, NDUFAF3, RPL32, BCL6, MED30, PPP4C, SPDYE5, ARF6, PET117, RPS15A, DGCR8, SFPQ, RPTOR, CAD, DNAJB6, WDR83, GTF3C5, SNRPD2,
PRIM1, ZNG1A, H2BC12, GLRX5, DDX18, NDC1, ARL2, RPS11, MAPKAP1, GEN1, ELP3, NUP153, RPL38, MRPS14, RPL41, PDXK, CPSF4, RPL23A, BCS1L, NUP93, RNF113A, TBP, POLR2D, NELFCD, NDUFS2,
SMS, SDAD1, HSPE1, INTS15, RPL9, CS, CCNT1, TRIR, MRPL4, EIF2B2, SERF2, PABPC1, GOLGA6L22, IARS1, SEH1L, CNOT3, SUZ12, YARS2, KNL1, DHX8, DHDDS, PLK1, RPA3, MFN2, TMED2,
GLE1, RPL15, SNRNP40, TP53RK, RPS24, DHX33, GNL2, RPL18, RPS13, COA7, ATP6V1B2, TRIAP1, NDUFC2-KCTD14, RPL23, ATP6AP1, ATP5MF, RPS19, PPCS, CPSF2, GSS, RAD9A, RRP9, NBPF9, UFD1, RAN,
GOLGA6L10, POLR3A, SBNO1, SCYL1, TOMM20, MBTD1, SMC1A, DDX3Y, MAD2L2, PGS1, CARS2, SF3B5, ALAD, EWSR1, PTPN23, KCTD5, TMA7, TSFM, BRD4, FAM78A, ALAS1, RPL26, RPL13A, TUBA1B, KDSR,
MRPL57, CDC23, VHL, MED14, RPL3, UNC50, COPA, FANCF, PRPF6, TSLIG1, CEP97, FANCL, CWC25, RMP64, EEF2, PTCD1, GIGYF2, PCID2, PAXBP1, ALG10B, MTHFD1L, CCDC74A, PPAN, CDIN1, PRELID3B,
NDUFA11, ROMO1, VEZT, RNPS1, ARPC4, POU2F1, SMC5, LIAS, MOGS, PSMD1, NOP58, OR4F16, PSMC1, ANAPC5, NDUFB2, CLPX, PRPF8, POLG, MRPS34, GATAD1, BOP1, SS18L2, H2AX, CHORDC1, DENR,
NAT9, MRPL27, SMC3, NDUFA13, POLR2C, SNRPD3, INTS6, MED17, SMNDC1, DDX56, EIF3K, GTPBP2, NAA10, EXOSC5, MCM6, PSMA5, RPS8, PPCDC, RPS29, ATP2A2, NUP62, PPIL1, NCAPG, CPOX, PCBP2,
MAX, SNRPA1, COX7B, PHAX, TOX, AGAP4, HYOU1, SF3A2, CDC37, POLR2J, DDX5, NSMCE2, METTL17, POLG2, UTP15, WDR43, KIF4A, NBPF1, YJU2B, FOXD4L4, GFER, ZPR1, POLR1C, RPP21, WDR18,
RIF1, RBSN, GEMIN5, NAA25, TEDC1, LARS1, GADD45GIP1, NOP16, PPIH, BTAF1, CFAP298, H2AC13, EIF3J, NEDD8, TIMM23, MARS2, TIMM17A, RPLP0, TBCC, EIF5AL1, NDUFB9, NLE1, ELOB, GOLGA6B, MRPL45,
PSMC2, CHMP4B, FOXO1, RPL7, CDC20, MAPK14, GPX4, HINFP, RPL10, TFDP1, UBE2I, KDM8, GTPBP1, PSMD3, PSTK, UQCRC1, HEATR1, HNRNPU, VMA22, RPL8, ANAPC4, CCNC, WDR3, GTF3C3, TOMM70,
YWHAZ, DHX36, RPL17, UBE2G2, POLR2J2, SNRNP25, COA5, CWC15, PCGF3, NDUFB4, PSMA6, SIRT6, HSD17B10, USO1, WDR24, CSTF3, MTHFD2, MCM7, MRPL44, PRPF4, SMU1, TAF1B, CDK10, EXOSC6, PRIM2,
EXOC8, NMT1, PPP2CA, PUF60, SF3B1, SLC25A3, CCNA2, DTYMK, TAMM41, MECR, MT1B, POLR2K, RUVBL1, USP9X, FOXD4L3, POM121, SYS1, DARS1, NSMCE3, SRSF2, TEFM, METTL5, XPO5, APEX2, TRAIP,
VARS2, SNU13, PRUNE1, MTO1, TARS2, PRC1, TUFM, ATP5PD, FAM50A, PSMD14, NAE1, FOXD4L1, GRPEL1, DDX42, PSMD4, PSMA3, COX14, KANSL3, EIF6, MLLT1, EXOSC4, MED27, PKMYT1, POLD3, CTAGE15,
SPC24, YWHAE, VPS11, GINS2, NOC4L, RPS16, MYBL1, ERCC3, YWHAG, VPS28, MRM2, DNM2, PPIAL4A, MVD, SINHCAF, UTP4, PPM1D, WDR82, FANCA, POLR2B, ATP6AP2, DARS2, BCL2, LCE1A, FNTB,
RPS7, NGDN, CDC7, LSM7, MED10, OLA1, NCDN, RPL19, HDAC1, PPP1R12A, HMGA1, SPDYE1, EME1, SNUPN, MRPS10, PARS2, EIF2D, PES1, PSMC3, TUBGCP4, MMACHC, ATP5PB, PDRG1, TEN1, FANCB,
GCLC, GFM1, MIPEP, TAF8, EIF3D, RBM17, TIMM10B, ACO2, LAMTOR3, ZSWIM8, PPRC1, DHPS, FDX1, HMGCS1, RRS1, NDUFV1, RMND1, TOMM7, PSMB1, SMC4, SLC3A2, TCF3, HAUS3, HSPA5, SUDS3,
MED4, IREB2, NCBP2, UROD, ELOF1, DROSHA, ELAVL1, SOD1, CMPK1, PRPF31, MED19, SAP30BP, VPS18, CPSF3, KRT17, SMARCAL1, WDR77, CAP1, POU2F2, COX15, DNLZ, RCC1L, SDHC, RNMT, VPS51,
CCDC59, CDK11B, IGBP1, NOL6, UBE2M, CDKN2AIP, COQ4, EMG1, RBBP4, CDIPT, MTERF4, TAF5L, TMEM248, CDS2, DCAF7, UQCRQ, DHFR, NGRN, GTF2E2, RPLP1, EMC1, NUP54, MCM2, RRP36, ARID4A,
CCDC71L, EIF3L, F8A1, FLCN, NPIPA5, ZFR, NFS1, PHB2, YPEL5, SLC25A19, CCT4, RANGAP1, UQCR10, NUTF2, OSGEP, PPIAL4F, SRSF6, ASH2L, RPS6KB1, DHX9, NUBPL, PHIP, UBE2N, KLHDC3, CDK9,
XAB2, VMA12, CASTOR2, MBNL1, HIKESHI, CFL1, CLPP, WARS2, OGFR, PA2G4, SSB, ARMC7, FAU, FBL, MDM2, WNT1, VCP, MRPL53, PSMD8, ARID2, DAP3, LENG8, UBTF, TRIM73, AKT2,
NUP85, PRPF38B, RPS19BP1, SRSF7, TUBE1, CRNKL1, EIF2B1, FPGS, COQ6, CHMP6, EEF1B2, HSCB, PTMS, CHD4, H2AC14, RPUSD4, GCN1, NCAPG2, RHOA, KMT5B, DAZAP1, PSMD2, ERAL1, RPL27A, ARF1,
ING1, MED21, BORCS8-MEF2B, POLR1H, ATP5ME, BRIP1, NEMF, PHB1, NSMCE4A, TDP2, GPHRA, RC3H1, EHMT1, RPA1, SFSWAP, SLC25A37, XRN1, AP3B1, RPL35A, RPL36AL, GAR1, POGZ, RNF121, SP1, PAPOLA,
STRAP, AFG2A, COPE, INTS2, GNB1L, CUL2, MRPL10, RICTOR, CDK6, TBL3, CD79A, EIF3F, SUMO1, MZT1, MRPL38, PRELID1, REEP4, SNRPE, CLCC1, NDOR1, HSF1, TRAPPC8, MLST8, POLD2, TMX2,
JTB, MAT2A, TBC1D28, RPL30, FTSJ3, SPATA31A7, TPK1, INO80C, MRPS28, SARS2, SIN3B, GINS1, DHX38, IDI1, RPN2, RBM14, NDUFAB1, RBM19, GET4, RTN4IP1, SRSF3, UBA1, GTF2H3, MLX, PMF1,
GABPA, MPI, PCBP1, FABP5, MTIF2, YARS1, CCNL1, PNKP, CASTOR3P, NRDC, POLA1, ALG1, ATG101, DDX41, DNAJC24, NDUFA2, RAB10, OGDH, MRPL36, ZNHIT1, TICRR, CLP1, RPS26, GADD45B, GJB2,
RPP14, CHM, TRNT1, NSF, TAF13, UTP3, GPATCH8, SNW1, TOP2A, AHCTF1, ISCA2, COPB2, AP2S1, DRAP1, POC1B, ZC3HC1, SIN3A, TEX30, THAP12, SSRP1, CYB561A3, NDUFS5, HMGB2, SRRD, NLRX1,
RBBP6, ATP5F1A, DDX39A, MTHFD1, RPE, SSU72, B3GNT2, NUP133, COPS4, ZBTB2, ARID1A, HSPD1, PPIE, SUMO2, EIF1AD, SDHAF2, TTC27, MRPL49, EEF1G, NUP98, MRPL13, RABGGTB, WDHD1, CCAR2, IGSF3,
PRR13, UFSP2, MRPL42, PRPF18, FANCD2, ACTL6A, NSUN5, CCDC28A-AS1, SARNP, SON, ATP13A1, DOT1L, BRMS1, MEF2B, PQBP1, FANCM, GRSF1, MRPS12, REXO1L1P, LRPPRC, PKM, WDR55, CEBPZ, SERPINI1, SHQ1,
ABCB7, BRIX1, DBR1, PRPF38A, CENPW, DNAJC8, TRAPPC1, HARS2, SUCLA2, DHX16, RECQL5, NOPCHAP1, FLAD1, RPL36, TSEN54, TIMMDC1, SRGAP2B, TRUB1, NDUFAF7, PRMT1, CCDC47, FGD3, INTS8, TRMT5, ICE1,
OBP2A, C6orf136, CRLS1, DDX46, DMAP1, NELFA, AHCY, NDUFS8, RFWD3, EIF2B5, SHLD2, NVL, BMS1, SLC38A1, GTF3C1, COX7C, GABPB1, AIRIM, CLASRP, MRPL9, COQ5, RBM25, MED12, SLC1A5, FOXRED1,
LENG1, AK6, CNOT2, SUCLG1, PFAS, CWC22, RBM38, TUBB, ARMH3, BTF3L4, EMC6, ACBD3, TSPAN31, C1QBP, ABHD17A, STIP1, ACTR6, CHKA, GUK1, MRPL46, COG1, ACTR3, TRIM28, UBA5, DMTF1,
RBM27, BANF1, SMARCE1, EXOC7, BIRC5, KAT8, MTFMT, COA3, EXOSC10, GCSH, MED20, GET3, PLEKHG7, DDX10, LETM1, TMEM108, RRM2, SP7, VPS72, DDX27, TOE1, HUS1, ECT2, EIF4E, NCBP1,
RAB1B, ATP5PO, TPR, SAP130, PDZD8, MDN1, CHTF8, NUBP1, BRPF1, POLD1, STX4, TAF5, MTX1, LOC100289561, RPS9, PKD1, EXOSC1, TINF2, RUVBL2, RBX1, NOC2L, PDE12, KIF23, PAX5, RPF2,
NDUFA3, RPL7L1, USP22, CHMP1B, ARK2C, LSM11, AEBP2, ZNF143, ARCN1, MT1E, CNOT1, GPR107, H2AZ1, NOM1, RPL28, AHSA2P, SKIC2, DCTN5, HNRNPK, SMARCA5, BCAS2, TRAPPC2, BRCA1, RRAGC, SEPSECS,
RFX5, FBXO22, MED22, CLK3, MGAT2, TXNL4B, NOMO1, POP7, TTC7A, GPKOW, CHCHD2, NPIPB5, EMC4, CENPS, EIF2S2, REXO1, NUP188, OR4F17, U2AF2, DPAGT1, CKS2, DDX59, CCDC12, GRWD1, SPATA31A6,
PPP1R2, VPS45, PCGF1, EMC3, XRCC2, GGPS1, GTF2H5, HNRNPF, TSEN2, UQCRFS1, RPS5, NCAPD3, POU2AF1, CFAP410, ARHGAP11A, SLC4A7, PAK2, COPB1, KATNB1, TMEM176B, UPK3BL1, HAUS1, MIRLET7A2, SKIC3, ADSS2,
ATP6V1H, RTF1, LMBR1L, MDC1, BOLA2, KMT2B, DRG1, STMN1, CPSF1, PIGN, RPL36A, MPDU1, RPS23, SURF1, TADA2B, CENPL, EIF3A, NUMA1, RNASEH2C, ZNHIT2, TLE5, FXYD1, CDC123, MT1G, DCLRE1B,
TACC3, AURKA, CTR9, ZC3H4, TWNK, NFKB2, C1QTNF9, ZDHHC19, ERF, INTS13, CIAO3, BCL2L1, MAF1, PLOD3, TUBD1, ST6GAL1, FDPS, ZNF644, ATPAF2, MRPL34, ATP6V0B, DMAC1, NDUFS1, GDI2, VDAC3,
UXS1, GARS1, ELOA3BP, BOLA3, DCLK1, METTL23, NDUFB5, PDE4DIP, DPM3, NDUFC1, TOMM40, VTA1, SP2, ARHGEF25, HTRA2, MAP2K3, MED7, ARPC1B, COG7, E4F1, FLI1, IMMT, WASHC2A, RAB14, ELOC,
RNASEH2B, FSAF1, KIF24, MIEN1, EIF3H, PDHB, ZW10, SF3A1, LAGE3, ALG10, SEC62, PCYT2, RB1CC1, ATP5F1B, AHCYL1, LRG1, PHF12, TBC1D26, DIMT1, RALA, HAUS7, MRPL48, TAF1C, SLC27A5, TAF10,
TNPO3, UXT, CSTF1, RALBP1, USP17L11, NOP56, PSMC6, LIPT2, RPS20, RILP, TBC1D23, TMED7, ZFAND6, PIK3R1, ABCC5, DYNLRB1, FEN1, HIGD2A, SRPK1, PSEN1, TPD52, VPS41, SNRPA, CAMP, AIMP2,
GOLGA2, MTERF3, CTPS1, PI4KB, FBXO45, HSP90AB1, NUP43, G6PD, RPS15, ALDH16A1, ATAD3A, GOLGA6A, RAB5IF, DHCR24, COMTD1, IFFO1, CD37, MXRA7, PPM1G, VRK1, CDK4, NPAT, H3-3A, STAT5A, BDP1,
RANBP1, MCM3AP, SNAPIN, PARK7, ALG6, FBP1, KAT6A, HAUS8, VWC2, PIK3CB, UBE2C, DDX55, PAK4, RIOK3, CHD1, SUGP1, UBE2D3, VPS13D, HES6, RPL29, GTPBP8, SASH3, CDCA2, GID8, KIF18A,
PCM1, FHOD3, ZFAND5, UBE2Q1, EP400, AGAP2, NUP37, BRI3, ABHD11, SART1, TSR1, PRP4K, REV3L, GOT1, WDR46, DYRK1A, TAF1, SARAF, MAPKAPK2, NOTCH2NLA, TSPYL1, RPL35, TSNAXIP1, DCAF11, CSPG4,
ABCG4, CPN2, KIAA1614, MED25, STYX, SPRYD7, TMIGD2, MDM4, DDIT3, MLXIP, CMTR2, AUP1, ZRANB1, DTD2, SMCHD1, SRP72, NASP, PIM3, SPATA31A1, GTPBP3, XPO6, CLCNKA, PBDC1, OR2Z1, GPD1,
HOXC9, AGFG2, CDK1, CHRFAM7A, SLC7A1, CLPTM1, AIP, HOXD10, TMEM11, SPATA13, NAA38, DIDO1, DUSP11, NHEJ1, PEBP4, NDUFA5, ELP4, SLC25A15, CYFIP2, LIN52, KCNIP1, MED29, ABCC6, NUDT17, RPL34,
NDUFA12, IRF5, KBTBD6, ZNF552, RGL3, AFTPH, CENPA, KMT2E, C17orf58, NUDT21, ATG13, C21orf58, ELP1, FRG2, UQCC2, ADAM7, ABCF2, SUPT20H, FGF8, HOXA9, SPAG11A, PRR20A, PYURF, KCNA10, EPB41L1,
PCOTH, FUS, TNS3, HELZ, SCNN1D, GSK3A, COG2, CADM4, TNFRSF10C, AMDHD2, IDH3B, ACAT1, SAP30, GNB1, RP2, CSTF2T, ADISSP, PRKD1, KRTAP19-5, TAS2R43, RPGR, ST6GALNAC3, HDX, MAGEA11, ASIC4,
SEC23IP, JPT2, AGTPBP1, OR5B3, VSX1, CLEC14A, ITGB5, KCNA4, APLN, SPANXB1, OR4A5, VIP, RIC8A, TRPM8, SPANXD, LRRC47, ZNF551, LOXL1, RCOR3, KCNE2, OR2H1, GJB1, ZFP2, MUCL3, KRTAP6-2,
AP3S2, IL12B, ARFIP1, SPIN3, NPNT, ZNF443, ADAM21, ZNF875, PRDM4, LEMD2, BEND5, LRP12, PAIP1, XKRX, FGF6, GRHL1, LDB3, CDH10, ACVR2A, ATRX, USP46, CEP41, CLEC5A, PKD1L3, ZNF384,
IKZF5, HSFY1, LRRK1, ZDHHC15, BEX1, HMGCS2, KLHDC9, OR2L8, MPL, PASD1, TMEM139, DNTT, KYAT1, ESX1, VSIG4, C1orf35, HTRA1, TRMT44, BBIP1, MAN2A2, PLA2G7, RETNLB, ZDHHC9, RTL10, HOOK2,
RFX6, HSPA6, ABCB10, DNAH6, ETFA, OR4C16, ATP11C, ODAPH, ZNF71, EMD, CSNK2A3, LINC02881, MANEA, REST, CHST7, GCG, EEF1AKMT1, NLRP10, UGT8, HMCES, PDE6H, TMSB15A, BCLAF3, OR5M3, IPO8,
POF1B, CLIC2, SIRT2, BMP15, EIF1AY, SLC16A8, YDJC, OR8J3, ANK2, DKK3, BAMBI, CADPS2, FKTN, TENT2, P4HA1, DAB1, ANKEF1, MAT2B, OR8K1, SPAG6, NECAP1, NHSL2, SLC4A4, ZNF518B, C14orf39,
LONP2, SLC45A1, ZDHHC21, CYP2C18, NTRK2, OR51E2, OR52A5, ACOT1, KCNG2, SIX6, LIPN, TBC1D22A, PPP1R3C, CDH12, TCEAL2, ANKRD50, GYPA, ZNF770, COL27A1, HACD4, TMEM45A, EFEMP1, TSNARE1, MOSPD1, SNX9,
PLCXD2, TMEM31, CD1C, GRIN2C, KCND1, LCMT1, FABP2, MAGEB3, CHST5, KRTAP21-2, LRRC40, MAMLD1, NECTIN3, RTL3, BPY2, PIR, PYGO1, ZNF654, HMG20A, SLC60A1, SHROOM2, FRMD3, GZF1, H2BW1, DEFB116,
PHKA2, RSPO3, TDRD7, USP11, ARV1, PCDHGA1, SGPP2, RUNX2, SULT1B1, ABTB2, GIMAP1-GIMAP5, SFT2D1, ITGA6, TEC, CUL4B, OR1N2, ADAR, SNCA, SPNS2, CD200R1, G2E3, OR52D1, MTCL3, CALCRL, PPP1R3A,
TMEM183A, CCL18, PLXNA3, HBM, CXCR3, DNALI1, MYBPHL, ZNF844, ARMCX4, GCSAM, L3MBTL3, ZNF700, RARB, TMEM107, AMOTL1, CFAP47, CENPO, CTSA, G3BP2, IFNA2, ATMIN, SMIM21, EDARADD, PLD1, TNFRSF9,
ESM1, CRTC3, HTR3B, RFPL4AL1, PRG3, CNN2, ELL3, MID1IP1, MRAS, OPN1MW, RSU1, SEMA3C, CYP11B1, PRB3, CD40, ACKR3, BPIFB2, CCNG1, ENPP1, MID1, FCGR3A, HSD11B1, KIAA1755, PIGO, WDR89,
ZFP92, A3GALT2, OPHN1, ARHGEF10L, FLRT1, UBE2U, ITPRID2, TIMM8A, RTL4, CCNI, CPO, NRIP1, SMAD9, RIGI, TANK, CHIC1, NLRP3, RSBN1L, ATP1B1, SLC10A5, SYN1, TTC34, CLIC4, GFRA1, PDC,
PIGA, TRPC5OS, VCX2, CDH13, CHN1, DCAF12L1, METTL18, SERINC1, TENM3, CNTN3, TRPV2, AJM1, NXF5, USP17L7, EDA2R, KDM3A, SNAP91, TNNI3K, ZNF711, NTAN1, SPANXN1, ADARB2, BMPR1A, CTPS2, DUSP28,
TRAM1, OR2T12, FGF16, PPP2R5A, DZANK1, PPIC, JMY, OR5H14, SPMAP2L, TMEM47, CD99, MMP16, PAQR3, ALDOB, SEC23B, ZNF81, CELA3A, CLCN1, LPCAT4, PRAF2, TMEM114, HDAC2, ZFHX4, BRCC3, OR11H2,
VIPR2, MAGEA8, H2AP, GBE1, SPATA9, TCP11L2, XIAP, MAGEA12, ABCB11, GRK3, MB, OR4A15, AOC1, FAM9C, STK26, TEX13B, OR51T1, PRR18, GPRC6A, MAB21L2, OR6C70, RANBP6, ARMCX2, PDGFRA, ZNF182,
ZNF451, OR2G2, FAM120C, SENP7, ZNF668, ZNF768, C2orf69, ITGA4, SLC9C1, TP73, ZMAT1, DUSP9, FAS, MAOB, USP17L10, CEP85L, EN2, SERPINB3, BLTP3B, GOLGA4, IRF1, OR5F1, GOLGB1, SLC9A6, TEKT3,
USP27X, ARL6, OR4D1, OR6B2, PDCD1LG2, SRPK3, FUBP3, BTK, CGGBP1, LINC03043, ZCCHC12, ARHGAP18, CTSL, MBOAT2, RNF217, VAMP3, CXorf51A, SLC25A53, KRT10-AS1, ARHGAP5, SOX5, ASB1, CYRIA, SHOC2, TMLHE,
BSPH1, PLP2, TMC5, TMEM67, F9, TEX48, YY2, ACTL7B, DCAF6, CLASP2, PRRG3, STK33, ZMYM2, ZNF669, C9orf72, CCNJ, KYNU, AGO3, FZD10, HVCN1, SLC25A43, ZNF383, ANKH, EYS, MAGEB17,
ATAD2B, FCHSD2, PAK3, ZNF449, CDKL5, KLHL32, NAP1L3, TNMD, OR13C8, ZDHHC23, ABCA6, KPNA5, GCNT2, NAALADL2, SLC24A5, NSUN7, ASB15, ELOVL4, PPFIBP2, TMC3, SMLR1, KIF25, PRKG2, RFXAP, PHKA1,
STBD1, DNAI3, TASOR, SND1, BEX4, EIF2AK3, KLF8, NHS, THSD7B, BOC, GATA1, RNF25, ZNF570, C1GALT1C1, CYP2D6, FADD, RNFT1, CSNK2A1, GGN, THEMIS, ZBED8, GIN1, PAPPA, SNHG32, CXorf58,
UBL4A, ZNF581, SLC46A2, PLXNB3, RBBP7, OR2M7, RTL6, ZNF566, ARHGAP36, PABIR3, STON1, SNTN, SCN3A, MON1B, ZNF491, ODF2, ZNF630, ZSCAN31, ZBTB40, C9orf85, DCAF8L2, INSYN2A, CYP4Z1, TENT5D, SERPINB8,
SSX5, HDAC7, OR11L1, GPR153, HMCN1, OR5K1, PPEF1, FATE1, PCDH11X, ZNF559-ZNF177, GOPC, NUDT6, PANK4, WFDC9, ILDR2, DKK4, PTGES3, RASL10B, COL4A5, PRKCB, PLD5, INPP5D, UNC13C, ARSL, ZIC1,
ZP4, MDGA2, CDR1, BTLA, ESYT2, UNC119B, RIMS4, SMARCC1, GABRA3, ADCK2, DIPK2B, UGT2B17, FBXO38, SUPT3H, ZBTB44, ARSB, OR2T33, TCEAL1, DUS1L, PTX4, MESP2, POU3F4, OR6C68, SPESP1, EPB41L2,
ACTRT1, TGIF2LY, RAB38, ABI3BP, ARMCX3, C5orf58, POU4F2, ZNF474, LDOC1, PRKCA, STON1-GTF2A1L, ZNF878, ADAMTS19, LRCH2, DGKQ, GOLT1B, FAM9A, OR5AK2, DEFB128, SPATA31F1, TBL1Y, USF3, ZNF791, RPS6KA6, CNNM3,
SAGE1, OR4F15, NUMB, FAM199X, CCDC7, BRS3, YTHDC2, CTH, TBX22, TBC1D7, AGMO, VEGFD, FKBP15, TEX11, PHF20L1, NCOR2, SLC38A11, STAC, STARD8, BRINP2, MAGEB5, OR5V1, H2BC1, DUSP7, IL2RG,
PHYH, OPRM1, CAPN14, ACOT9, PCDHB10, CD83, FASTKD1, GABBR1, PAGE2, RFPL2, SLC7A3, SAR1A, TMPRSS11A, NEURL1, KIF18B, PRR15L, TCHP, ARIH2, UBE2F, HDLBP, FBXW9, MORC3, PUM2, FAAH2, TSC2,
OR2A12, DCAF16, SEMA6A, OR2L5, IKZF3, GPRASP2, PAG1, ZNF404, ZBTB18, SLC38A6, RIBC1, PUM1, RPS6KA3, PIPOX, PSME4, SDCCAG8, OR52E4, ADAD1, CHGA, ARHGDIB, ACP4, OR5AC2, KLHDC1, SLC5A12, TMEM86B,
TUT7, FAM209A, ARL15, E2F7, PLP1, MYBL2, GRM7, AKR1C1, PNMA3, DEFB126, ZNF709, HNRNPCL1, LYAR, MPDZ, THADA, CKLF-CMTM1, CCL15, STAT1, AP2A2, ALAS2, NTHL1, TRIP12, ELF4, CDH11, OR5L1,
KCNS3, TMPRSS11F, TMX3, CLK1, TAOK3, ATP2C1, LANCL3, NRROS, OR4C11, CHEK2, ITGB1, RNF14, WFDC13, SENP8, TOR4A, DDA1, C6orf141, AQP8, JAG1, BAG6, RALB, CCDC152, CAVIN4, ASB7, SPANXN5,
CCDC171, LSM14A, PPFIA1, DCAF15, TUSC3, ANKRD11, C8orf76, CMYA5, TBL1XR1, MARK2, EVC, FAM47A, NFKB1, TBL1X, TBC1D32, SZT2, ZNF780B, EDC3, CT62, GRM4, HNRNPD, TSR3, GPR119, ARRDC4, ABITRAM,
DSC1, MAGEC1, RB1, AGBL4, GLYR1, OR2T4, SULT2B1, LRRN1, NANP, KLRF2, PTGER3, BMPR2, DNASE2, FTSJ1, ACVR1, CCNG2, PDS5A, ARG1, BRWD1, SLITRK2, SSR2, BIRC6, TSC1, CATSPERB, EGFL6,
EDEM1, TTC16, CNIH1, SSR4, ELAVL2, KDM3B, GPS2, SSR1, RBM12B, EDC4, R3HDM1, SMAD5, NPPB, CSN2, GRAMD1C, RALGAPB, HPRT1, LRRC8D, CDKN2A, MYT1L, NPRL3, RNF126, DDIT4, FRYL, MTA2,
NPRL2, PPP2R5C, MGA, LARP1, E2F8, EPC1, TRMT11, MARK3, ATXN1L, PTPRJ, PTEN, CYRIB, ZFP36L1, RFX7, XPO7, CABLES2, CCDC191, ZNF460, ZNF318, ZFP36L2, CDK5, CDKN2C, NCOR1, ID3, DEPDC5,
CIC, TP53, TMEM94, SLC43A3, AMBRA1, C2CD5, FIBP, QTRT2, QTRT1

Screen: Cell-essential genes and growth restrictive genes in OCI-Ly3
The authors screened lymphoma cell lines and determined which genes are significantly enriched or depleted after 14 doublings.
Cells: OCI-Ly3 (B-cell non-Hodgkin lymphoma cell line)
Setup: Timecourse, 14 Doublings
Phenotype: cell proliferation
